Organism: Homo sapiens
Source: ChEA3 benchmark signatures
Content: genes that go down after a single transcription factor is knocked out, knocked down or overexpressed (GEO study)

Genes (184):
CFL1, TGFB2, HSPG2, LGALS3BP, ACTN4, PIP4K2B, FBN1, EEF2, PTPRF, SUN2, HLA-A, SELENON, FLNA, EHD2, HMGB3, SPTBN1, STUB1, TACSTD2, THBS1, IGFBP4, TMEM123, NNT, PTPRG, UGCG, FOXP4,
ILF3, DLGAP4, CNN2, CD99L2, TGM2, ZYX, IFITM3, RACK1, EEF1G, ENO1, ASAP2, CHST15, ATRX, TUBA1B, EXT1, TUBA1A, SAMD4B, MED14, ANXA2, RPS7, TBC1D9B, MYH10, ACTB, CDC20, STMN1,
RPL10A, RPL41, CLSTN1, CCDC80, EDIL3, NFIC, CAV1, RPL13A, ASPM, H6PD, CTSB, GAS6, CTSA, ANXA5, ITGA6, EEF1A1, LMNB2, EIF2S3, DSP, UBE2D3, RPL7, TWSG1, IGFBP7, PTP4A1, TUBB4B,
TXNIP, RPS4X, CTDSPL, GNAS, KIF20A, DKK1, RAPGEF1, EMC1, HSP90AA1, NR2F2, TNFRSF21, FLII, CKAP5, FN1, H1-0, ITPR3, PRRC2A, DPYSL2, HDGF, RPS11, TAX1BP1, FLOT1, SNRNP200, CLIC4, PLEC,
RPS25, ATP1A1, CCND1, SRPRA, AP2B1, CEP170, ANLN, RAB1B, UHRF1, UBB, NEDD9, L1CAM, TOP2A, MYL6, APLP2, KRT8, S100A6, LAMC1, NUMA1, RPSA, SOX4, HLA-E, COL8A1, GRN, EFEMP1,
COL12A1, FSTL1, RBM15B, PLS3, CDCP1, SPTAN1, CDCA7L, ACAT1, ARHGDIA, TYMS, RPS18, DEK, DPYD, RPL3, BMP4, RPL7A, ACTG1, KRT18, LIMCH1, CAVIN1, HMGN2, DHFR, AGRN, GLUL, TPX2,
MKI67, MCM3, CNN3, DAG1, WNK1, RTL8C, RPL15, HNRNPA1, CDH11, CRIM1, GPRC5A, APP, MCM4, EIF4G2, CCNB1, TMSB4X, MYO1E, CYBRD1, ALCAM, DNAJC5, PTMA, USP22, RPS2, CD59, MAP4,
NDST1, BCAP31, TGOLN2, ZMIZ1, RPLP0, LIMK1, ITGB4, TUBB2A, EPN1

Experiment: TSHZ3 SIRNA MDAMB231 HUMAN GSE79586 RNASEQ DOWN
